Gene list: MRGPRX2 knockdown 96h A549
Species: Homo sapiens
Database: Enrichr library L1000 Kinase and GPCR Perturbations
Set type: genes differentially expressed after knockdown, knockout, mutation or overexpression of the named gene
Resource: https://clue.io/

Up-regulated or higher (300):
KLF11 MEFV ZNF500 IL9 SIGLEC8 TSNAXIP1 PPP1R10 RCVRN VENTX ELF4 UBR2 TMEM70 MTM1 PCDHB12 NKX2-5 TBX2 BMP3 ILKAP GDF11 CD22 JAK3 NLE1 PLAC4 CYB561 KDM4A
TEX41 B3GALT5 TAS2R7 UNC45A SEC31A INVS MAK LOC257152 PIN1P1 RAB11B HS6ST1 KLHL28 BTN3A1 HBEGF ZNF606 LRIT1 OR2B6 ZNF816 ABCD2 AAK1 ATP2B3 PLXNB2 PPIL6 BNC1 PHF14
WHRN MYO9B TAPT1 TNFSF11 IGF2-AS PLEKHG3 TAF1 NXPH3 IGFBP7 ZNF224 LCT NEU3 MRPS11 DLX4 ZNF177 ATP8A1 PRSS12 LOC100128640 TPT1P8 ANKS1A RAP1GAP ERN1 NAIP ATP5PB LRRC1
LENEP KLHL35 ZNF236 MAPK8 ANKRD49 RPS17 LOC100093698 MMP17 DYRK1A MAU2 SRP14 DRICH1 IFT38 AKAP17A ATP5F1A C9ORF38 OR3A1 VANGL1 SLC35E1 SLC12A6 TARS2 SUSD4 ALDH1L1 SMAD5-AS1 IL18BP
HEMK1 KIF26B SLC12A5 TAS2R14 CNNM2 KCNE1 IL12RB1 GPR31 CYRIB MMP27 LHX6 SMIM2 MPPED2 MAP3K7 ADAMTS6 FPGT IL16 HSP90AB1 SREK1IP1 SHC1 EEF1E1 GABARAPL2 PPP2R5C ANKRD34C PSG11
SPTLC2 AGRP PAWR CLDN16 GRM6 HAP1 CA5BP1 TPSG1 IPO8 FZD6 KCNJ6 SLC26A1 CRYBA1 DNASE1 ASIC2 PDE7B MCPH1 TSHB EXOC2 KMT2D REPS1 ANXA2P3 SYDE1 PDE4B RBM6
HIGD2A PCNP TBXA2R CACNA1E ZNF821 TBCC FBXO21 EMX1 USP2 COBLL1 NCF4 SNRPD2 RPS15 NLGN1 HLA-DRB4 TOX CSF3 AICDA NPVF ZNF81 KLHL29 GPR75 IFNA7 DIDO1 PSMD5
NR2C1 ZNF518A GMPS TMEM8B SEC24D SOX30 XRCC6 ARR3 PBLD SLC2A11 ZNF7 ACSL6 ZNF419 LINC03124 NHLH2 AGGF1 ZNF292 NCF2 DHX29 CDH6 LOXL3 RAD51B ACAP2 TRMT44 TIAM2
TTC12 CHRM4 EIF3J CEP41 ARHGEF15 MYO1C PHEX NPAS3 MIP MEG3 CEP83 GJA9 PDK2 NCALD H2BC15 FHL3 MED12 HS2ST1 EFNA2 OFD1 POM121L2 SAP30L FER SLC4A5 TEX15
ERAP1 ZNF280D RMND5B BAIAP2L2 RREB1 FBXW10B LY9 ZNF432 PDE6B PTPRH SEC63 GPATCH4 HOXB1 TRIP11 TRAF1 CCDC88C STEEP1 PRKACG LOC100131532 EMILIN2 HTR2C KCNC1 RPAP2 TRIM52 RMDN1
SUPT3H BTBD7 ETV3 ZNF654 CEP57 SYT12 FAM215A OXT ATN1 TBX6 MED25 MAT1A LCMT2 ZNF862 DOK3 EFR3B LOC81691 BMP2 LAIR2 PRDM10 ZNF814 SGCD BMX ESR2 GOLGA8G
SNX29 HRH3 POTEKP ZNF227 SPG11 CHST15 TNMD OR3A3 OPCML SCN8A PIGB CDON MGAT4C KIAA1614 DNAH3 SERPINA3 MAPKAPK5-AS1 GRM7 TLN1 FAM8A1 NR1H2 SCAND2P COQ7 NEK11 RNASE2

Down-regulated or lower (300):
RPLP1, LINC00260, LRRC75B, ARNT, NUP188, CSK, ANKS1B, RAI1, SAC3D1, HCK, PRMT7, CDC37L1, KRT85, POLR3K, ATP1B1, SPTBN2, ACP5, TAOK2, TMEM165, SPG7, POU6F1, PLEKHH3, GOLGA7, CTF1, LRRC47,
ZCCHC24, ZNF688, CCL24, LCAT, WDR62, BORCS8, FAM182A, EVPL, HEYL, RNF40, STK11, HMOX1, PTGDR, CTNS, NUP205, A4GALT, BUB1, FUS, STYXL1, CYP2W1, ZFP36L1, IGHG1, TMPRSS2, GZMM, MRPS12,
MSRB1, LSM5, AMBRA1, TNPO3, HTR6, NIPSNAP1, UBB, HPS5, NCLN, TYW1, PLSCR4, KLRD1, HAND2, TBC1D9B, FIP1L1, AMN, GABPA, PDLIM7, ARMCX3, ACBD3, NT5C, ADAMTS7, UCP3, FLJ11710, AARS1,
DKFZP434A062, LILRA4, EDA2R, SCAMP2, DCPS, ADCY10, EPHX3, ATOSB, C1orf174, CACFD1, DIS3, C11ORF48, SPRR2C, NUDCD3, EIF4G1, GIPC1, RPN1, CENPI, COPS7B, ALKBH4, NTN3, CRCP, SETD2, LRCH4, AKAP13,
NOL10, AOC2, SLC35C1, HMGXB3, SCIN, CCL21, ELP4, ZNHIT3, ULBP2, NEK2, IGKV1D-8, RECQL5, RPLP0, ZWINT, CDC23, TUBA3C, HAAO, HGC6.3, ENDOU, IFNA6, PHOX2A, IMP3, SLIT1, CCDC28B, CLTA,
OXA1L, KCND1, CHAF1B, NAPG, SUZ12, COQ8A, PIWIL2, SLAMF1, KLHL25, RPS2, SMAGP, CD2BP2, SMIM14, DCAF1, NIPA2, TOR1A, HCFC1, BORA, GALE, BTN1A1, UNC5C, TOP3A, EMC3, ARL4D, LARP4,
ALOX15, AP5S1, HCN2, CPNE7, F12, BMPR1B, RPS14, OXCT2, HNF1A, VGLL4, CD68, CAPN10, SAP130, PHTF2, RIF1, RPS28, GTF2IRD1, BCL2, GDF15, LFNG, SLC9A3, KIR2DS5, C2CD2L, PTPRS, PARD6B,
TNP1, TOPBP1, SLC16A6, LUC7L, SNX11, OGG1, HNRNPUL2, SHISAL1, LOC100129648, GARS1, SNTG2, GPR135, SLC7A8, FAHD2A, EMSY, CBARP, CMKLR1, BHLHE40, PRRC2A, KSR1, NUP50, TBL2, TONSL, ACVR2B, TBKBP1,
TRBC2, VEGFB, PGM1, ID1, BRF2, CCDC86, ZNF335, PIWIL1, CBX5, PIDD1, CRY2, NADK, EXOSC2, PLK4, MTHFR, RER1, TTC28, TTLL3, ERCC6L, PEPD, ZFP64, TRPV4, GTF2F1, KCNA3, HSPA4L,
TFPI2, EPN1, KLK13, CACNA1B, CCT2, SGCB, ZGPAT, TBXT, RCE1, APH1B, RAF1, CTSD, UCHL5, POLR2D, CYP2F1, PSD, ARAF, MYL10, MRPL20, LDHAL6B, PTGER3, DEXI, TRIP12, NCR1, BBLN,
TEX264, GLI1, EIF1, MRPS34, CD177, ALDOC, PAAF1, BUD31, ASCC3, HAUS5, SNRNP70, RPS27, MGAT4B, SIM1, SIGLEC7, SYT2, RPS13, TP53TG5, NRIP2, SLC25A10, ARHGAP33, RND1, DLG4, CFDP1, MPC2,
DNAJC11, ARHGEF10L, CRNN, KIF18B, HLA-DMA, APPBP2, ZNF783, CT62, KPNA3, SSH1, PIK3R4, CDH20, WNT6, GP1BB, NKX2-8, TUBA4A, ABCB9, JADE2, KRT8, RBM5, SLC38A7, E2F1, HOXB3, NR2C2, PGM5
